Set: A549 AMG-900 100NM 24H
Species: Homo sapiens
Database: Enrichr library Sciplex Drug Perturbation Signatures 2025
Set type: genes differentially expressed after treatment with a drug or compound
Resource: https://jaspar.elixir.no/

Up-regulated or higher (500):
ARID1A, CEACAM1, ZBTB20, SH3RF2, BAX, KIAA0319, ABCC2, CHD9, MBD5, ANKRD33B, SERINC1, FBXW8, TRIM66, STX8, THRAP3, NIPBL, ECE1, SLC12A2, MVP, SLC7A11, AK7, RETREG3, KDM4A, TIMM17B, KRT8,
TRIM33, ST3GAL5, RNF145, ENO1, P3H2, RBFOX3, TPI1, TP63, CPLANE1, S100A10, IL6R, DCAF4, GNB1, SPTAN1, SCYL2, TRAM1, ABCC4, RPL15, ALG8, TMX4, MYO1B, ATP2B1, NAMPT, PLAAT3, TIMD4,
MEIS2, PCCA, ABLIM1, MAML3, BSG, INTS10, MGST1, MEGF8, DSCAM, PIGK, AFF4, GDE1, AP1S3, GCNT3, CTSD, PALLD, GPRC5A, POLR2L, PIGO, ST8SIA4, TPCN1, DST, RNFT2, NDRG3, TTC39B,
ATN1, FBN2, SEL1L, SEC31A, PCDHB16, PAPPA, KYNU, ANXA13, ATOSA, BCAP31, KRR1, ZDHHC20, RPS27L, RFX3, BCAS1, DNAAF9, NRP1, PDE3A, TGFBI, TBK1, DOCK10, SGCD, ASCC3, GRIN2B, TGFBR2,
MLLT3, CASP8, ATP6V0A1, EPB41L4A, MCU, ANXA4, NRCAM, RFX7, DDX6, DMXL2, STK10, WIPF2, ELOVL6, MTMR14, PDGFD, GOLM2, COL4A5, RPS21, CAVIN1, CYFIP2, CDPF1, SPATS2L, BBX, ANO6, PPM1H,
NCEH1, ZDHHC21, PARD6B, PDCD7, PTGR1, CDC42BPA, RBMS2, ARFGEF2, KCNAB2, ZC3H7A, SYNE1, MACF1, CYP4F3, KLHL5, ERC2, PLXNB2, TERF2IP, IGFBP7, SPOP, SMG9, ZYX, PIR, EMC3, CHKA, KIF13B,
UBA1, HECTD4, PHLDB3, COX6B1, PGPEP1, HSD17B14, LAPTM4B, ETFA, CTSL, AP2B1, ITGA6, ASAP1, RNF217, HEATR5A, DCAF12, MRTFB, CYTH1, MYLK, IRF2BP2, RC3H1, ESCO1, TMCC1, FDXR, SYTL2, RPS6,
NFAT5, ENTPD4, CHCHD10, REV3L, STAU2, PPM1D, HMBOX1, NUCB1, MYOF, FN1, RAB3B, HNRNPK, DHX36, SOCS6, FADS2, PBX1, MMP24, ATP2C1, CEP126, EXOC4, FOXJ3, SRSF4, TNS3, LPP, ROCK2,
EVI5, TBC1D5, CEACAM6, TEAD1, PDE8B, NR3C1, CAND1, RAB10, FBXO22, CNTNAP3B, SLC39A10, FITM2, FIGN, CNTN1, URM1, CSTPP1, TNFAIP8, ALDH1A1, SEPTIN9, NSA2, GSK3B, USP49, ATP8B1, ACBD6, VPS13C,
MTCH2, AADAC, LAMB3, GULP1, STAT3, HMGCS1, HIBADH, P3H4, FTL, HPGD, MAPK14, CALR, PCM1, IL18, GALNT10, KRT7, NARS2, RPLP1, MAP2K6, RPS24, PHACTR4, ASTN2, ABTB3, MARF1, EPB41L1,
MLEC, KIAA0319L, CD99L2, SIPA1L3, ARMH1, BMPR1A, TBC1D22A, SLC25A16, TBC1D32, CAPRIN1, USP7, FBXW7, RPS2, GBE1, COG4, CPNE4, PCLO, ROCK1, TMOD3, ETV5, ALDH3B1, PCYOX1, GOLPH3L, HSPA5, TM4SF20,
ERGIC2, CADM2, SMARCD1, SCAF1, PTP4A2, LGALS3, ATG7, CMC1, WNT7B, GCNT2, PCSK5, EP400, OPTN, DLAT, ACTN4, FLII, AOPEP, ITFG1, MPPE1, RBM47, KIDINS220, TPM1, IGSF11, VPS37A, PLCD3,
CST1, GPATCH2, TM4SF1, CA8, MAP3K13, HSPG2, ALDH3A1, STK38, PERP, CHST11, ATP2A2, FGD4, MCFD2, UGDH, ZNFX1, TOB1, RAB1A, LPIN1, CUEDC1, CLPTM1, LXN, UBAP1, PRSS23, ITPA, UBL4A,
PLEC, IMMP2L, SRC, ATP13A1, PGRMC2, LMAN2, IFNAR1, DGKG, PTPRJ, CMBL, MYADM, CLU, NBEAL1, SEC11A, TALDO1, PDXK, RBMS1, ALCAM, COL5A2, REST, GPX2, YAP1, HACD3, GABARAPL2, ARFIP1,
ARHGAP18, ACACA, RMND5A, PPP6R2, B4GALT4, S100A4, TNFRSF10A, ARB2A, ACTN1, CBFA2T2, C5, MBNL2, ITGA2, TCP11L1, TIMP2, NARS1, NRG1, CAPN2, LRP10, EXT1, LTBR, SLPI, LGR4, TFCP2, MAML2,
SLC67A1, PRG2, NAV3, SYT1, ATP5MC2, CELSR1, TMEM131, ACACB, TMTC2, KANTR, ABL2, NUAK1, PRKX, RTN4, HSPA4, CIZ1, JAK1, MYL12A, CPEB2, NTN4, TXNRD1, ERMP1, PPP3CA, MKNK2, MAP7,
YES1, THSD4, CDC50A, SFTPA2, BLVRB, GIPC1, CRADD, MYO10, ZC3H4, EMC10, EPHX1, PHPT1, ARHGAP29, LDAH, TIMM9, TRERF1, SCARB1, PPIB, SLC25A24, ANTXR1, ANO10, NBEA, S100A6, ZMYND8, NDUFA1,
CNIH4, ATXN10, THSD7A, KATNBL1, RPS20, NANS, UQCRC2, APPBP2, AKR1C1, HERC2, CCNG1, AGR2, BMPR2, CAPZB, SLC16A4, LCOR, TTC7A, METTL8, NPEPPS, DHCR7, CUTC, CD81, DDOST, RPS19, TIGAR,
STOM, PLOD2, RNF167, SAMD1, CAMK2D, MCTP1, ADGRG6, ABCC1, MAST4, ADAM9, TM7SF3, TAX1BP1, IFT81, FLRT3, GALM, LRRC28, UBE2H, TNFRSF10D, RORA, ASPH, NXPE3, XPR1, PLD5, RBPMS, SEZ6L2,
NEBL, MDM2, EIF3E, EPDR1, PDLIM1, TTC6, DHCR24, NSD3, HIF1A, AHNAK2, KIF3B, CLMN, ANAPC7, SRGAP1, CA12, NR2E3, DGLUCY, EFNA5, SERPINE1, DDX10, FDFT1, SIDT1, GLG1, HECW1, RTN3

Down-regulated or lower (500):
AAGAB AAK1 ABTB2 ACER3 ACOD1 ACTG1 ACTR2 ACTR3 ADAM17 ADCY8 ADIPOR2 ADNP AFG2A AGAP1 AGFG1 AGPS AHCYL2 AHI1 AKAP12 AKT3 ALDH3A2 ANKRD11 ANKRD27 ANKRD30A ANLN
ANP32B ANXA1 ARHGAP11B ARHGEF28 ARID1B ARID2 ARID4B ARIH1 ARL4C ARSL ASH1L ASPM ATAD2 ATAD2B ATAD5 ATG5 ATP11C ATP1B3 ATP5F1B ATRX ATXN1 ATXN2 AUTS2 B3GALNT2 BAIAP2L1
BAZ1B BCAS3 BICDL1 BIRC6 BORCS5 BRCA1 BRD4 BRD7 BRIP1 BTAF1 CAB39 CACNA1D CCDC91 CCNI CCT3 CDC25C CDCA2 CDK5RAP2 CENPF CENPP CEP112 CEP128 CEP350 CHGB CHORDC1
CKAP5 CLIP2 CLSTN1 CLTC CMIP CMSS1 CNNM2 COA1 COG5 COPA CREBBP CRIM1 CRK CSGALNACT1 CTBP2 CTNNA1 CUL3 CUX1 CYP24A1 CYP2S1 DAPK1 DCAF7 DDX46 DERA DHDDS
DHX57 DIAPH3 DIP2C DLGAP3 DNA2 DNAJA1 DNAJC5 DNM1 DNMT3A DPY19L3 DUSP16 ECPAS EEF2 EFTUD2 EGLN1 EHBP1 EIF3A EIF3B EML4 ENOSF1 ERGIC1 EZR FAF1 FAM135A FAM222B
FANCA FANCC FANCI FANCL FARP2 FAT1 FBXL2 FBXO17 FBXO28 FCHSD2 FDPS FGB FGD6 FHIT FILIP1 FLNA FMNL2 FNBP4 FNDC3B FOXN2 FRMD3 FTH1 FTO FUS GALNT15
GAPDH GAREM1 GART GATAD2A GIGYF2 GNAS GOLGA4 GPATCH8 GPCPD1 GPRIN3 GRAMD1A GRB14 GSR GTF2IRD1 HAUS6 HDLBP HELLS HIP1 HIPK2 HM13 HNRNPC HNRNPH1 HNRNPR HNRNPU HSD17B11
HSP90AA1 HSP90AB1 HSPA9 HSPD1 IBTK ICE2 ID1 IDE IGF2BP2 IGF2BP3 IL6ST INTS1 INTS2 IPO9 IQGAP1 IRF3 JMJD1C JUP KANK1 KANSL1 KAT6B KDM5A KIAA1958 KIF11 KIF13A
KIF14 KIF18A KIF18B KIF4A KLHDC4 KMT2E KNL1 KNTC1 KPNA2 KPNA6 KPNB1 KRT81 LARP1 LDLRAD4 LGALS12 LIN52 LIN9 LLGL2 LMNB1 LOC112694756 LPGAT1 LRIF1 LSM14A LUC7L3 MACROD2
MACROH2A1 MAN2C1 MAP3K20 MAPK1IP1L MBTD1 MCM10 MCM4 MCM8 MDFIC MED13 MED13L MEF2A MELK MELTF METTL16 MIS18BP1 MKI67 MKLN1 MLXIP MNAT1 MORF4L1 MRPL13 MRPS18B MTCL2 MTUS1
MUC5AC MUC5B MYCBP2 MYO19 MYO1D MYO1E NAA25 NCAPD2 NCAPG2 NCOA2 NCOR1 NEIL3 NEK7 NF1 NFATC2IP NFIA NFIB NHSL1 NIPA1 NLN NOP58 NPC1 NR1D2 NR6A1 NRF1
NSD2 NSRP1 NTRK3 NUCKS1 NUFIP2 NUP107 NUP153 NUP98 NUSAP1 OPHN1 OSBPL9 OTUD7B P4HB PABPC1 PACS1 PAPOLA PBX3 PCDH9 PCNA PDE10A PDE4D PDE7A PDE7B PDIA3 PDLIM5
PDXDC1 PER2 PFKFB3 PGM2L1 PHF20 PHF21A PHGDH PHIP PIAS1 PIBF1 PITPNC1 PKM PKP4 PLD3 PLEKHA5 PLEKHA6 PLEKHA7 PMEPA1 POLA1 POLK POTEF PPIG PPM1B PPM1G PPP6R3
PRC1 PRDX1 PRKACB PRKCSH PRKD2 PRKDC PROCR PRPF40A PRR11 PRRC2B PSD3 PSMD5 PSME4 PTBP3 PTCD3 PTGES3 PTK2 PTPN12 PTPN3 PTPRA PUM2 PUS7 PYGB QRICH1 R3HDM1
RAB3GAP2 RABEPK RACK1 RAD51B RALY RANBP10 RANBP17 RAP1B RAPGEF1 RASAL2 RBFOX2 RBL1 RBM39 RFWD3 RHPN2 RNASE3 RNF130 RNF216 RNF4 ROBO1 RPH3AL RPL27 RPL29 RPL37 RPL8
RPLP2 RPN1 RPS17 RPS3 RPS5 RPS7 RPS8 RPTOR RRBP1 RSL1D1 SBNO1 SCAF11 SCMH1 SEL1L3 SEMA3C SEPTIN6 SERPINA2 SET SGO2 SH3D19 SHLD2 SIPA1L1 SLC25A2 SLC38A2 SLC45A4
SLC7A1 SMAD2 SMARCC1 SMC4 SMC5 SMPD4 SNAP25 SNRPA1 SNRPB SNRPD2 SNX27 SPATS2 SPIDR SPPL3 SPRED2 SPTLC2 SQSTM1 SRRM2 STAG2 STIL STT3B SUCLG2 SUMF1 SUPT16H SYAP1
TAF15 TANC2 TBL1X TCF12 TCF7L2 TENM3 TESC TFPI TGOLN2 THOC2 TK1 TLK1 TMED10 TMEM245 TMEM87A TMPO TOP2A TOP3A TP53 TPR TPT1 TPX2 TRAP1 TRIM37 TRIO
TRIP12 TTC28 TUBA1B TUBB UBA2 UBE2M UBE2R2 UBE2Z UBE3A UBE3C UBE4B UCK2 UNK URI1 USP14 USP24 USP34 USP36 USP47 USP8 VCAN VCL VIRMA VKORC1L1 VMP1
VRK2 WAC WDHD1 WDPCP WDR33 WRN WWOX WWTR1 XPO1 XRCC6 YWHAE YWHAZ YY1 ZC3HAV1 ZCCHC7 ZFYVE9 ZMYM2 ZNF146 ZNF207 ZNF496 ZNF609 ZNF638 ZNF652 ZNRF3 ZRANB3
